Set: BRD-K86472598_-666_HT29_6.0_h_10.0_um
Species: Homo sapiens
Database: Harmonizome dataset LINCS L1000 CMAP Signatures of Differentially Expressed Genes for Small Molecules
Set type: small molecule perturbation
Association: gene-small molecule associations by differential expression of gene following small molecule perturbation
Measurement: gene expression by L1000 assay

Increased expression (72):
- SAT1 (spermidine/spermine N1-acetyltransferase 1)
- SLC3A2 (solute carrier family 3 member 2)
- CDKN1A (cyclin dependent kinase inhibitor 1A)
- GLRX (glutaredoxin)
- DNAJA1 (DnaJ heat shock protein family (Hsp40) member A1)
- BAG3 (BAG cochaperone 3)
- PMAIP1 (phorbol-12-myristate-13-acetate-induced protein 1)
- MAP1LC3B (microtubule associated protein 1 light chain 3 beta)
- DNAJB9 (DnaJ heat shock protein family (Hsp40) member B9)
- KRT16 (keratin 16)
- TMEM45A (transmembrane protein 45A)
- HBB (hemoglobin subunit beta)
- HSPA6 (heat shock protein family A (Hsp70) member 6)
- PPP1R15A (protein phosphatase 1 regulatory subunit 15A)
- NAMPT (nicotinamide phosphoribosyltransferase)
- ODC1 (ornithine decarboxylase 1)
- SCGB2A1 (secretoglobin family 2A member 1)
- ADM (adrenomedullin)
- H2BC12L (H2B clustered histone 12 like)
- CHORDC1 (cysteine and histidine rich domain containing 1)
- HMOX1 (heme oxygenase 1)
- KLF10 (KLF transcription factor 10)
- ASNS (asparagine synthetase (glutamine-hydrolyzing))
- JUN (Jun proto-oncogene, AP-1 transcription factor subunit)
- H2BC12 (H2B clustered histone 12)
- DUSP1 (dual specificity phosphatase 1)
- CYB5R1 (cytochrome b5 reductase 1)
- MMP3 (matrix metallopeptidase 3)
- SLC7A11 (solute carrier family 7 member 11)
- 1060P11.3
- AKR1B10 (aldo-keto reductase family 1 member B10)
- EGLN3 (egl-9 family hypoxia inducible factor 3)
- POPDC3 (popeye domain cAMP effector 3)
- CTSL (cathepsin L)
- LEF1 (lymphoid enhancer binding factor 1)
- S100A7 (S100 calcium binding protein A7)
- SERINC5 (serine incorporator 5)
- IER5 (immediate early response 5)
- ANKRD10 (ankyrin repeat domain 10)
- IFRD1 (interferon related developmental regulator 1)
- ATF3 (activating transcription factor 3)
- HSPA1A (heat shock protein family A (Hsp70) member 1A)
- SOD2 (superoxide dismutase 2)
- GADD45B (growth arrest and DNA damage inducible beta)
- ISG20 (interferon stimulated exonuclease gene 20)
- CBR3 (carbonyl reductase 3)
- SFN (stratifin)
- XBP1 (X-box binding protein 1)
- APBB2 (amyloid beta precursor protein binding family B member 2)
- HSPB8 (heat shock protein family B (small) member 8)
- HSPA8 (heat shock protein family A (Hsp70) member 8)
- GULP1 (GULP PTB domain containing engulfment adaptor 1)
- DDIT4 (DNA damage inducible transcript 4)
- MAFB (MAF bZIP transcription factor B)
- DLX5 (distal-less homeobox 5)
- MSX1 (msh homeobox 1)
- TRIB1 (tribbles pseudokinase 1)
- DLX2 (distal-less homeobox 2)
- DNAJB1 (DnaJ heat shock protein family (Hsp40) member B1)
- TXNRD1 (thioredoxin reductase 1)
- KLF4 (KLF transcription factor 4)
- DNAJB4 (DnaJ heat shock protein family (Hsp40) member B4)
- GCLM (glutamate-cysteine ligase modifier subunit)
- LOC100505650
- TRIB3 (tribbles pseudokinase 3)
- HERPUD1 (homocysteine inducible ER protein with ubiquitin like domain 1)
- ARC (activity regulated cytoskeleton associated protein)
- SQSTM1 (sequestosome 1)
- HSPH1 (heat shock protein family H (Hsp110) member 1)
- IL6R (interleukin 6 receptor)
- TUFT1 (tuftelin 1)
- FOSL1 (FOS like 1, AP-1 transcription factor subunit)

Decreased expression (41):
- BMP4 (bone morphogenetic protein 4)
- GATA2 (GATA binding protein 2)
- APOD (apolipoprotein D)
- PTEN (phosphatase and tensin homolog)
- CTSC (cathepsin C)
- SPINK1 (serine peptidase inhibitor Kazal type 1)
- RRS1 (regulator of ribosome synthesis 1)
- TGFBR3 (transforming growth factor beta receptor 3)
- RNF128 (ring finger protein 128)
- RELN (reelin)
- ACTA2 (actin alpha 2, smooth muscle)
- TNS3 (tensin 3)
- ANP32A (acidic nuclear phosphoprotein 32 family member A)
- IGFBP6 (insulin like growth factor binding protein 6)
- NFIB (nuclear factor I B)
- TRIM14 (tripartite motif containing 14)
- GATM (glycine amidinotransferase)
- OLFM4 (olfactomedin 4)
- RPS4Y1 (ribosomal protein S4 Y-linked 1)
- HES1 (hes family bHLH transcription factor 1)
- TFF1 (trefoil factor 1)
- PLK1 (polo like kinase 1)
- PIK3C2B (phosphatidylinositol-4-phosphate 3-kinase catalytic subunit type 2 beta)
- ERBB2 (erb-b2 receptor tyrosine kinase 2)
- MGLL (monoglyceride lipase)
- SFRP1 (secreted frizzled related protein 1)
- LMNB1 (lamin B1)
- PTGS2 (prostaglandin-endoperoxide synthase 2)
- MEIS1 (Meis homeobox 1)
- AREG (amphiregulin)
- DENND2D (DENN domain containing 2D)
- TSPAN8 (tetraspanin 8)
- KRT7 (keratin 7)
- LY75 (lymphocyte antigen 75)
- SORL1 (sortilin related receptor 1)
- ZNF185 (zinc finger protein 185 with LIM domain)
- REG3A (regenerating family member 3 alpha)
- HOXA10 (homeobox A10)
- TESC (tescalcin)
- ARHGDIB (Rho GDP dissociation inhibitor beta)
- SUV39H1 (SUV39H1 histone lysine methyltransferase)
